# CRCGN015_MCF10A_48H:J05

Organism: Homo sapiens
Source: Harmonizome dataset Carcinogenome Chemical Perturbation Carcinogenicity Signatures
Set type: small molecule perturbation
Association: gene-small molecule perturbation associations by differential expression of gene following small molecule perturbation
Measurement: gene expression by L1000 assay

vinyl toluene 33.32 um perturbation at 48 h in MCF10A (Carcinogenome)

Increased expression (22):
ABCC5 GRB10 SSBP2 SMIM40 PACSIN3 ADAM10 PRKCQ LIG4 OGDHL GABPA USP7 STX17 PCM1 ZMYM6 RCOR3 B4GAT1 TWSG1 MFSD6 WDR33 MAGEA12 ST3GAL5 MAGEA1

Decreased expression (40):
- S100A8 (S100 calcium binding protein A8)
- MSMO1 (methylsterol monooxygenase 1)
- DYNLT3 (dynein light chain Tctex-type 3)
- MRPS16 (mitochondrial ribosomal protein S16)
- MAFF (MAF bZIP transcription factor F)
- KRT7 (keratin 7)
- HEATR1 (HEAT repeat containing 1)
- SLC35F2 (solute carrier family 35 member F2)
- CRK (CRK proto-oncogene, adaptor protein)
- FLCN (folliculin)
- VPS26A (VPS26 retromer complex component A)
- YME1L1 (YME1 like 1 ATPase)
- SH2B2 (SH2B adaptor protein 2)
- ZDHHC6 (zDHHC palmitoyltransferase 6)
- TM9SF3 (transmembrane 9 superfamily member 3)
- PPP3CB (protein phosphatase 3 catalytic subunit beta)
- TERF2 (telomeric repeat binding factor 2)
- HTR1A (5-hydroxytryptamine receptor 1A)
- PTGDS (prostaglandin D2 synthase)
- RND3 (Rho family GTPase 3)
- FOXJ3 (forkhead box J3)
- PPP2R2D (protein phosphatase 2 regulatory subunit Bdelta)
- ZNF611 (zinc finger protein 611)
- JOSD1 (Josephin domain containing 1)
- MAP4K4 (mitogen-activated protein kinase kinase kinase kinase 4)
- RLBP1 (retinaldehyde binding protein 1)
- DCLRE1B (DNA cross-link repair 1B)
- GMEB1 (glucocorticoid modulatory element binding protein 1)
- PPDPF (pancreatic progenitor cell differentiation and proliferation factor)
- GLRX2 (glutaredoxin 2)
- NME6 (NME/NM23 nucleoside diphosphate kinase 6)
- DCAF10 (DDB1 and CUL4 associated factor 10)
- RGSL1 (regulator of G protein signaling like 1)
- RGS18 (regulator of G protein signaling 18)
- GMPPB (GDP-mannose pyrophosphorylase B)
- GPAA1 (glycosylphosphatidylinositol anchor attachment 1)
- HPS6 (HPS6 biogenesis of lysosomal organelles complex 2 subunit 3)
- CNTNAP1 (contactin associated protein 1)
- GFRA2 (GDNF family receptor alpha 2)
- NHLRC2 (NHL repeat containing 2)
